Gene list: Vemurafenib_HS-578T
Species: Homo sapiens
Database: Harmonizome dataset Tahoe Therapeutics Tahoe 100M Perturbation Atlas
Description: Vemurafenib perturbation in HS-578T cell line (Tahoe Therapeutics)
Set type: drug perturbation
Association: gene-drug perturbation associations by differential expression of gene following drug perturbation
Measurement: gene expression by RNA-seq

Increased expression (100):
- GAPDH (glyceraldehyde-3-phosphate dehydrogenase)
- NDRG1 (N-myc downstream regulated 1)
- MT2A (metallothionein 2A)
- CXCL8 (C-X-C motif chemokine ligand 8)
- VEGFA (vascular endothelial growth factor A)
- SPARC (secreted protein acidic and cysteine rich)
- CD44 (CD44 molecule (IN blood group))
- FTH1 (ferritin heavy chain 1)
- P4HB (prolyl 4-hydroxylase subunit beta)
- EEF2 (eukaryotic translation elongation factor 2)
- RPS8 (ribosomal protein S8)
- LDHA (lactate dehydrogenase A)
- RPS6 (ribosomal protein S6)
- CALR (calreticulin)
- SOD2 (superoxide dismutase 2)
- SLC39A14 (solute carrier family 39 member 14)
- TGFBI (transforming growth factor beta induced)
- VIM (vimentin)
- HIVEP2 (HIVEP zinc finger 2)
- ACTG1 (actin gamma 1)
- SERPINE1 (serpin family E member 1)
- HSP90B1 (heat shock protein 90 beta family member 1)
- HSP90AA1 (heat shock protein 90 alpha family class A member 1)
- FN1 (fibronectin 1)
- CADM1 (cell adhesion molecule 1)
- IL6 (interleukin 6)
- PPP1R15A (protein phosphatase 1 regulatory subunit 15A)
- BNIP3L (BCL2 interacting protein 3 like)
- RPL5 (ribosomal protein L5)
- B2M (beta-2-microglobulin)
- RPS2 (ribosomal protein S2)
- FNDC3B (fibronectin type III domain containing 3B)
- RPL7 (ribosomal protein L7)
- RPS12 (ribosomal protein S12)
- UBC (ubiquitin C)
- RACK1 (receptor for activated C kinase 1)
- FTL (ferritin light chain)
- NPM1 (nucleophosmin 1)
- RPL23 (ribosomal protein L23)
- LGALS1 (galectin 1)
- EIF1 (eukaryotic translation initiation factor 1)
- S100A9 (S100 calcium binding protein A9)
- RPS3 (ribosomal protein S3)
- RPL12 (ribosomal protein L12)
- RND3 (Rho family GTPase 3)
- CYB5R3 (cytochrome b5 reductase 3)
- MLF1 (myeloid leukemia factor 1)
- ADM (adrenomedullin)
- ZSWIM6 (zinc finger SWIM-type containing 6)
- ARRDC3 (arrestin domain containing 3)
- RPL11 (ribosomal protein L11)
- HSP90AB1 (heat shock protein 90 alpha family class B member 1)
- POTEF (POTE ankyrin domain family member F)
- RPL26 (ribosomal protein L26)
- RPL8 (ribosomal protein L8)
- ANXA1 (annexin A1)
- ST3GAL1 (ST3 beta-galactoside alpha-2,3-sialyltransferase 1)
- SFTPA2 (surfactant protein A2)
- BRD2 (bromodomain containing 2)
- SPOCK1 (SPARC (osteonectin), cwcv and kazal like domains proteoglycan 1)
- RPL28 (ribosomal protein L28)
- FOSB (FosB proto-oncogene, AP-1 transcription factor subunit)
- NOTCH2 (notch receptor 2)
- GOLGB1 (golgin B1)
- RPL37A (ribosomal protein L37a)
- EEF1A1 (eukaryotic translation elongation factor 1 alpha 1)
- PABPC1 (poly(A) binding protein cytoplasmic 1)
- HLA-A (major histocompatibility complex, class I, A)
- RPS19 (ribosomal protein S19)
- PGM3 (phosphoglucomutase 3)
- SP100 (SP100 nuclear body protein)
- HILPDA (hypoxia inducible lipid droplet associated)
- RPS20 (ribosomal protein S20)
- TNIP1 (TNFAIP3 interacting protein 1)
- NFE2L1 (NFE2 like bZIP transcription factor 1)
- ARIH1 (ariadne RBR E3 ubiquitin protein ligase 1)
- RPL3 (ribosomal protein L3)
- ATF4 (activating transcription factor 4)
- RAB2A (RAB2A, member RAS oncogene family)
- TNFAIP3 (TNF alpha induced protein 3)
- RPS13 (ribosomal protein S13)
- RPS25 (ribosomal protein S25)
- ALCAM (activated leukocyte cell adhesion molecule)
- TMSB10 (thymosin beta 10)
- MYO10 (myosin X)
- HSPA8 (heat shock protein family A (Hsp70) member 8)
- RPL35A (ribosomal protein L35a)
- RABGEF1 (RAB guanine nucleotide exchange factor 1)
- RPLP0 (ribosomal protein lateral stalk subunit P0)
- OPTN (optineurin)
- ICAM1 (intercellular adhesion molecule 1)
- RPL37 (ribosomal protein L37)
- PDIA3 (protein disulfide isomerase family A member 3)
- RPS17 (ribosomal protein S17)
- APLP2 (amyloid beta precursor like protein 2)
- RPL17-C18orf32 (RPL17-C18orf32 readthrough)
- RPL30 (ribosomal protein L30)
- EGFR (epidermal growth factor receptor)
- DPYSL2 (dihydropyrimidinase like 2)
- JARID2 (jumonji and AT-rich interaction domain containing 2)

Decreased expression (100):
- TIMP3 (TIMP metallopeptidase inhibitor 3)
- PSD3 (pleckstrin and Sec7 domain containing 3)
- COL1A1 (collagen type I alpha 1 chain)
- HSPA5 (heat shock protein family A (Hsp70) member 5)
- ADAMTS6 (ADAM metallopeptidase with thrombospondin type 1 motif 6)
- IGFBP3 (insulin like growth factor binding protein 3)
- COL6A3 (collagen type VI alpha 3 chain)
- FBN1 (fibrillin 1)
- HMGA2 (high mobility group AT-hook 2)
- TFPI (tissue factor pathway inhibitor)
- DPYD (dihydropyrimidine dehydrogenase)
- AHNAK (AHNAK nucleoprotein)
- PRELID2 (PRELI domain containing 2)
- ZBTB20 (zinc finger and BTB domain containing 20)
- CDH13 (cadherin 13)
- COL5A1 (collagen type V alpha 1 chain)
- TRIO (trio Rho guanine nucleotide exchange factor)
- SEMA5A (semaphorin 5A)
- CANX (calnexin)
- ASPH (aspartate beta-hydroxylase)
- TRPS1 (transcriptional repressor GATA binding 1)
- ATP13A3 (ATPase 13A3)
- VCAN (versican)
- COL1A2 (collagen type I alpha 2 chain)
- EXT1 (exostosin glycosyltransferase 1)
- PDE4D (phosphodiesterase 4D)
- LTBP1 (latent transforming growth factor beta binding protein 1)
- SMYD3 (SET and MYND domain containing 3)
- RBMS3 (RNA binding motif single stranded interacting protein 3)
- DCBLD2 (discoidin, CUB and LCCL domain containing 2)
- DST (dystonin)
- LMAN1 (lectin, mannose binding 1)
- PAPPA (pappalysin 1)
- COL7A1 (collagen type VII alpha 1 chain)
- F3 (coagulation factor III, tissue factor)
- ANTXR2 (ANTXR cell adhesion molecule 2)
- UBR5 (ubiquitin protein ligase E3 component n-recognin 5)
- P4HA2 (prolyl 4-hydroxylase subunit alpha 2)
- CNTN5 (contactin 5)
- ERRFI1 (ERBB receptor feedback inhibitor 1)
- RRBP1 (ribosome binding protein 1)
- CAVIN1 (caveolae associated protein 1)
- CALD1 (caldesmon 1)
- EBF1 (EBF transcription factor 1)
- GLIS3 (GLIS family zinc finger 3)
- MAP1B (microtubule associated protein 1B)
- FRMD4A (FERM domain containing 4A)
- PIEZO2 (piezo type mechanosensitive ion channel component 2)
- TPM4 (tropomyosin 4)
- BNC2 (basonuclin zinc finger protein 2)
- HMCN1 (hemicentin 1)
- VCL (vinculin)
- ITPR2 (inositol 1,4,5-trisphosphate receptor type 2)
- LPP (LIM domain containing preferred translocation partner in lipoma)
- PRR16 (proline rich 16)
- ZFPM2 (zinc finger protein, FOG family member 2)
- SBF2 (SET binding factor 2)
- KDM3A (lysine demethylase 3A)
- SRGAP1 (SLIT-ROBO Rho GTPase activating protein 1)
- PDE3A (phosphodiesterase 3A)
- PRSS23 (serine protease 23)
- GRB10 (growth factor receptor bound protein 10)
- RAD21 (RAD21 cohesin complex component)
- DOCK5 (dedicator of cytokinesis 5)
- ITGA5 (integrin subunit alpha 5)
- FOXP1 (forkhead box P1)
- SLC24A3 (solute carrier family 24 member 3)
- SUPT3H (SPT3 homolog, SAGA and STAGA complex component)
- COL8A1 (collagen type VIII alpha 1 chain)
- KCNMA1 (potassium calcium-activated channel subfamily M alpha 1)
- PDE10A (phosphodiesterase 10A)
- RERE (arginine-glutamic acid dipeptide repeats)
- FAM20C (FAM20C golgi associated secretory pathway kinase)
- TENM3 (teneurin transmembrane protein 3)
- ABCA1 (ATP binding cassette subfamily A member 1)
- MAML2 (mastermind like transcriptional coactivator 2)
- KLF12 (KLF transcription factor 12)
- BBX (BBX high mobility group box domain containing)
- ZMYND8 (zinc finger MYND-type containing 8)
- ZEB1 (zinc finger E-box binding homeobox 1)
- NREP (neuronal regeneration related protein)
- GJA1 (gap junction protein alpha 1)
- DLG1 (discs large MAGUK scaffold protein 1)
- MARCKS (myristoylated alanine rich protein kinase C substrate)
- SULF1 (sulfatase 1)
- KCNQ5 (potassium voltage-gated channel subfamily Q member 5)
- ADAMTS12 (ADAM metallopeptidase with thrombospondin type 1 motif 12)
- DDX17 (DEAD-box helicase 17)
- MICAL2 (microtubule associated monooxygenase, calponin and LIM domain containing 2)
- BIRC6 (baculoviral IAP repeat containing 6)
- UTRN (utrophin)
- ARHGAP29 (Rho GTPase activating protein 29)
- RBMS1 (RNA binding motif single stranded interacting protein 1)
- TNRC6B (trinucleotide repeat containing adaptor 6B)
- NALF1 (NALCN channel auxiliary factor 1)
- RFX8 (regulatory factor X8)
- COL4A2 (collagen type IV alpha 2 chain)
- SCD (stearoyl-CoA desaturase)
- WSB1 (WD repeat and SOCS box containing 1)
- RAI14 (retinoic acid induced 14)
